# IGF1R knockdown 96h MCF7

Organism: Homo sapiens
Source: Enrichr library L1000 Kinase and GPCR Perturbations
Set type: genes differentially expressed after knockdown, knockout, mutation or overexpression of the named gene
Resource: https://clue.io/

Up-regulated or higher (300):
ACR, ADAM12, ADAM5, ADCY6, ADTRP, ALAS1, ALPK1, ALX3, ALX4, APOC3, APOO, ARHGEF15, ARHGEF2, ARMC9, ART1, ATP6V1G1, ATPAF2, B3GALT1, BCL2L13, BEST1, BPTF, BPY2, BRF1, BTBD18, BTBD7,
C11ORF48, C22orf46P, C5AR2, C9ORF38, CAND1, CASS4, CC2D2B, CCDC28A, CCDC90B, CCR2, CCR4, CCT8, CDK16, CEBPD, CEP290, CETN3, CHAT, CHD2, CHIA, CHRDL1, CHRM5, CHST4, CNTN5, COPS2, COQ8B,
CPT2, CTNS, CYBC1, CYP21A2, CYRIB, CYSLTR1, DAGLA, DDR1-DT, DEPTOR, DESI1, DFFA, DHX58, DLEC1, DNAJC17, DNAJC28, DNAL4, DNASE1, DOP1A, EDA, EIF2B2, EMX1, EOLA1, EOLA2, EPAS1, EPB41L5,
EPRS1, ESS2, ETV3, EVL, EXO5, FAABTP, FAM153A, FAM76A, FASN, FAU, FIS1, FLJ11292, FLJ20712, FLJ21369, G6PC2, GAL3ST1, GALNT8, GAS6, GDF10, GDF9, GEMIN8, GJA8, GJA9, GJB4, GLO1,
GM2A, GPATCH8, GPR135, GPR173, GPR32, H2AC16, HBB, HDAC6, HEMK1, HFE, HNRNPM, HR44, HSD17B1, HSD17B14, HSPG2, HTR1A, HTR1B, IDH3G, IFNA10, IFNA21, IFT54, INE1, INPP4B, INSL6, JHY,
KCNJ5, KIAA0753, KLF12, KLHL28, KLHL35, KLRF1, KRT19P2, KRT32, KXD1, LAP3, LCP2, LGALS13, LHCGR, LIMK2, LIN28A, LIPF, LOC100127972, LOC100272228, LOC100505870, LOC100506571, LOC257152, LOC729164, LOC92249, LRIT1, LRP2BP,
LY6G6E, LYVE1, MACF1, MAGEA8, MAP2K5, MAP7, MAPKAPK5-AS1, MAPKBP1, MBTD1, MC2R, MDM2, MED12, MFN1, MMRN2, MSH4, MT4, MTRF1, MTRF1L, MYCNOS, NCR2, NEU3, NFATC1, NGDN, NOL12, NPVF,
NR2E3, NUCB2, NUDT7, NYX, ODAD2, OGFOD1, OR1D2, OR1E1, OR2H1, OR2J3, OR2S2, OR3A3, OR5I1, OSBPL7, OTUD4, PABPN1, PACC1, PAM, PAM16, PARK7, PCDHA5, PCID2, PDHX, PHF20, PIGL,
PIK3C2G, PLA2G7, PLEKHM1, PLXNB3, PNISR, POLR2J4, POU2F1, PRKCD, PRPH2, PRPS1L1, PRY, PSG3, PSORS1C1, RAB30, RACK1, RAD52, RCVRN, REPS1, RGS3, RHPN1-AS1, RIOX2, RNF125, RPA4, RPL10, RPL35A,
RPL7, RRAGB, RTRAF, RWDD1, RYR2, S1PR5, SAG, SCAMP5, SCAPER, SEC63, SELE, SIGLEC7, SIGLEC8, SIKE1, SLC22A14, SLC25A28, SLC28A2, SLC45A2, SLC6A7, SLCO1A2, SLTM, SMAD5-AS1, SNRNP25, SNRPA, SNX13,
SNX29, SPANXC, SPART, SQOR, SUGP1, SULT2A1, SYCP1, TACO1, TACR1, TACR2, TAF10, TBC1D22A, TBC1D2B, TEK, TEX15, TFDP3, TGDS, THNSL2, TMEM87A, TNC, TNNI3, TOP6BL, TOX4, TRAV8-3, TRD,
TRMU, TRPC6, TRPM3, TRPV5, TSC22D3, UBQLN4, UBR2, USP29, VAC14, VAV3, WDR5B, WNK1, XIAP, XRCC2, ZBED1, ZBTB44, ZFP2, ZMYM2, ZNF136, ZNF154, ZNF224, ZNF268, ZNF331, ZNF354A, ZNF362

Down-regulated or lower (300):
SAFB, FCN2, NTSR1, INPP1, ACTG1, FCAR, SORBS3, THSD7A, SOCS5, TMEM109, CERT1, TPM1, ELK1, MMRN1, TBC1D8, PAK1, SYNC, ADH5, LRRC20, SLC9A1, SPRED2, HIF1AN, PFDN6, AGXT, COPS8,
DDX54, UPP1, JMJD6, VIPAS39, RFC2, UQCRC1, PXN, SLC4A7, FBXO40, PCMT1, INPP5J, COMT, SLC8B1, FETUB, NEDD4, CTCF, ONECUT2, CRTAP, SRPRB, DAPK3, TGM1, TRIP4, CEND1, PIN1P1, HMGCL,
SEC14L1, PRMT8, H4C13, LOC100130741, PURA, TMEM121, HSDL2, CDX4, VDAC3, ANKRD26, FBXO41, RGS11, AP4M1, ZSCAN12, CAMKK2, FOSL1, PDSS2, RAD23B, PACS1, ITGB5, TAGLN3, NPPC, SKP1, ANKRD36BP2, SP2,
BSCL2, NPAS3, TBC1D2, IGH, KCMF1, USP7, POFUT1, SYNE2, ERBB3, SLC25A30, COL4A3, CNN2, TATDN2, PRPF18, RAD9A, SURF2, MSH3, SLC2A6, ELAVL2, DLX6, TIMELESS, PNLIPRP1, MTCH2, CTNNAL1, PCYT1A,
LBR, SNTB2, TRBV10-2, DPY19L1P1, SMIM8, TMF1, TPSD1, KCNC4, TIMP4, PHF2, ANKRD34C, ZFP37, CYTH3, IGHV5-78, NEU2, IDI2-AS1, NELFB, ANGPT4, SULT4A1, NOD2, ERP29, YY1AP1, PPP1R15A, DGKE, MRM1,
PCDHB11, MLLT11, TEX261, SOAT2, CNOT9, SEC22A, DCAF17, HOXC13, F13B, BRD3OS, TUBG2, STK25, BIN1, PCDHA2, CLPP, POLR2D, TBCCD1, RBM12, PPID, ABHD5, LOC100129648, FGF23, ATXN1, PSPN, CDK11A,
CACNB3, LPA, CADM3, SLC35D2, DENND4B, UBXN4, ATP6V1D, H2AX, SYT11, OR3A2, COPS7B, ARHGAP1, GP2, MFAP3, IPPK, CACNA1S, SETD1A, COX6B1, KDM3B, MATR3, JAK3, SYT1, FGD1, PSMD8, INTS7,
GNB5, AGTPBP1, KBTBD4, KHDRBS1, ATP2C1, SS18L1, C14ORF56, COG4, NDRG3, ZNF197, AGAP2, SOX30, DLK2, ADCY10, SCN1A, GTF3C4, PAK2, NUCKS1, APPBP2, MAP3K1, FSHR, MALT1, USP19, RAD51D, ANKZF1,
NOVA2, YTHDC2, MAN2B2, HKDC1, STAU1, HS2ST1, H2AC4, PLCG1, EEF1A2, PBRM1, ABCB9, SNW1, ICMT, GRIN2B, NEURL1, TAS2R13, PCNX1, IFNA2, SRSF7, C2orf72, ATAD2B, H2AZ2, TICAM1, ATF2, NAGPA,
ZNF556, TUBA1B, LIMK1, CRTC3, LRRFIP2, NOP10, SLC6A6, ORAI2, GID8, LMTK2, OGG1, CKAP5, MAPT, KDM8, NME6, BUB1, OBI1, AOC2, CSK, NCF1C, TP53TG5, TADA2A, SCAND2P, TCEAL2, PRKAA2,
DCAF15, ACVR2A, CDK6, ARFIP1, ECH1, EEF1G, SNF8, CDH10, SPG21, HCAR3, SLC25A12, GPR25, PFKFB4, INSL3, TIMM8B, SPHK2, PSMD1, WDR43, WDCP, EZH2, RITA1, ENSA, POLA2, ITGAE, EPHB2,
ZNF639, SLC9A7, UBR4, VN1R1, SLC16A4, PKNOX1, CEMP1, RANBP2, TSN, PHAF1, POLR3D, GORASP1, DNAJC9, ADRA1A, MUM1, RPS13, AP4S1, PDCD6IP, BDH1, MPZL1, TCL6, ATXN7L1, PLG, CEBPB, CIZ1
